butamben
Homo sapiens, Harmonizome dataset LINCS L1000 CMAP Chemical Perturbation Consensus Signatures

Set type: small molecule perturbation
Association: gene-small molecule associations by differential expression of gene following small molecule perturbation
Measurement: gene expression by L1000 assay

Increased expression (1):
TIMP2

Decreased expression (1):
TICAM1
